# GSE135514 2 V 5 DASATINIB HUMAN

Organism: Homo sapiens
Source: Enrichr library RummaGEO DrugPerturbations 2025
Set type: genes differentially expressed after treatment with a drug or compound
Resource: https://rummageo.com/

Up-regulated or higher (705):
AARS1, ABHD17C, ABHD18, ABLIM1, ABRACL, ABRAXAS1, ACSL1, ACSL4, ACTR6, ADH1C, ADHFE1, AFF1, AGO4, AGTPBP1, AHCYL1, AIG1, AK7, ALDH1L2, ALDH3A2, ALDH3B1, ALKBH3, ANG, ANKHD1, ANKIB1, ANKMY2,
ANOS1, ANXA6, ANXA9, AP3S2, AP5B1, AP5M1, APAF1, APBA1, APH1B, APOE, APOOL, APPBP2, AQP3, ARFGEF3, ARGLU1, ARHGAP12, ARHGAP4, ARIH1, ARL3, ARSG, ASAH1, ASAP3, ASIC4, ATG12, ATG4C,
ATL3, ATP2C1, ATXN3, AVL9, AVPI1, AZIN2, B3GNT5, B3GNT9, B4GALT1, BAG1, BCAS1, BDH2, BIVM, BLTP1, BMP8B, BPIFB1, BSCL2, BTN3A1, BTN3A3, C18orf32, C1D, C1GALT1, C1orf162, C20orf96, CA5B,
CABCOCO1, CALCOCO2, CALCRL, CAMK1D, CAPRIN2, CASP4, CCDC110, CCDC126, CCDC146, CCDC183, CCDC90B, CCNI, CCNY, CCPG1, CCSER1, CD164, CD24, CD302, CD47, CD55, CDC42BPA, CDHR2, CDK6, CDKL5, CDON,
CEBPD, CELF5, CEP290, CEP70, CERCAM, CES3, CHEK2, CLASP1, CLDN2, CLK4, CLMN, CLSTN3, CLYBL, CMBL, CNGA3, CNGB1, CNNM2, COL23A1, COL4A5, COLEC11, COMMD6, CPE, CPEB3, CREBL2, CREG1,
CRISP2, CRISP3, CRYBG3, CSGALNACT1, CSNK1A1, CSTA, CTBS, CTSL, CXXC4, CYB5A, CYBRD1, CYP1B1, DBT, DCAF10, DCAF6, DCUN1D4, DDIT4L, DEFB1, DENND10, DENND11, DENND4C, DENND5B, DHRS12, DHRS4L2, DHRS7,
DIP2C, DIRAS2, DLG5, DMGDH, DMKN, DMXL2, DNAAF9, DNM1, DPH5, DPP6, DRAM2, DUS4L, DUSP16, DYM, DYRK3, EEF1G, EEF2K, EIF2AK3, ELF5, EMP3, ENDOD1, ENPP4, ENPP5, EPB41, EPB41L4A,
EPB41L4B, EPB41L5, EPCIP, EPSTI1, ERN1, ERO1B, ETFBKMT, EVA1C, EXPH5, EXTL2, F7, FAHD2A, FAHD2B, FAM107B, FAM114A1, FAM124A, FAM135A, FAM13A, FAM149B1, FAM184A, FAM199X, FBLL1, FBXL2, FBXL20, FBXL4,
FBXW2, FEM1B, FGF19, FHIP1A, FKBP14, FKBP7, FLRT3, FLVCR1, FMNL2, FNDC3A, FOLR2, FPGT, FRA10AC1, FRMPD1, FURIN, FYN, FYRD1, FZD4, GALNT3, GARNL3, GATAD1, GATM, GDE1, GDPGP1, GID4,
GK5, GMNN, GNAL, GOLGB1, GOLM1, GP1BA, GPALPP1, GPATCH2L, GPR179, GPRASP2, GPRIN2, GRAMD1B, GRAMD1C, GRID2IP, GRPEL2, GSTA4, GSTM2, GSTM3, GXYLT2, HACD4, HACE1, HAND1, HAUS3, HBEGF, HGD,
HGSNAT, HIBCH, HLA-DMA, HLX, HOMER2, HOOK1, HOOK3, HS2ST1, HTRA1, HYKK, IBTK, ICA1, ICE2, IDH1, IDI1, IFITM10, IFNAR1, IFT57, IGFBP5, IGIP, IL1RN, IMPACT, INKA2, INSIG1, IRF2BP2,
IRF6, ISG20, ITGA2, JAZF1, KAZALD1, KBTBD3, KCNAB1, KCNIP3, KCNK3, KIAA0319L, KIF27, KIFAP3, KIZ, KLHL2, KLHL24, KLHL31, KLHL38, KLRF1, KRT12, KRT81, KRT83, KRT86, KSR1, LAMP2, LARS1,
LDLRAD1, LDLRAD4, LECT2, LEPROT, LGALSL, LIFR, LIMCH1, LMBRD1, LNPK, LOC102724428, LONP2, LPAR3, LPGAT1, LPIN1, LPO, LPP, LRRC23, LRRC3, LRRC37B, LYPLAL1, LYST, LZIC, MAGED1, MAN1C1, MAN2A1,
MANBA, MAP2K6, MAP3K21, MAPK4, MAPT, MARVELD1, MCOLN3, MCTP2, MCUR1, MED28, MEIS1, METTL21A, MFAP3L, MGAT5B, MID2, MKLN1, MLLT3, MLPH, MMP1, MOB3B, MPP7, MRO, MSMO1, MTARC2, MTDH,
MTURN, MTUS1, MUC15, MXD4, MYCL, MYLK4, MYO5A, MYO5B, N4BP2L2, NBEA, NBPF11, NCK1, NCMAP, NEK5, NEK9, NGLY1, NMRK1, NPAS2, NPIPB5, NPM2, NR3C1, NR3C2, NR4A2, NR4A3, NT5C3A,
NUDT16, OCEL1, OGA, OGFRL1, OGT, OR7C1, OSGIN2, OTOGL, OVGP1, P2RX4, PAIP2B, PANK3, PAPSS2, PBXIP1, PCCA, PCDH7, PCDHB16, PCMTD1, PCMTD2, PCYOX1, PDE4B, PDE4D, PDE7B, PDE8A, PDE8B,
PEX2, PFN2, PGPEP1, PHF21A, PHKB, PHYH, PI4K2B, PIBF1, PIK3CA, PILRA, PIP4K2A, PIP5K1B, PIR, PJVK, PKIB, PLA2R1, PLAC1, PLAGL1, PLEKHF2, PLSCR4, PMS1, PMS2, PNKD, PNPLA3, POGK,
POGLUT3, PPARA, PPARGC1A, PPFIBP1, PPIC, PPM1L, PPP1R21, PPP1R3C, PPP2R3A, PRKAA2, PRKAB2, PRKAG2, PRKCSH, PRPF39, PRRG1, PRSS16, PRSS23, PTAR1, PTEN, PTH2R, PTK2, PTP4A1, PTP4A2, PTPN20, PTPN4,
PUS3, PXDC1, PXK, PXYLP1, PYCR1, RAB29, RAB30, RAB4A, RAB6B, RAI2, RALGAPA2, RALGPS1, RAP1A, RAP1GAP, RAP2A, RASA3, RASSF3, RASSF6, RASSF9, RB1CC1, RBL2, RBMS2, RBP3, RCAN1, RCAN2,
RCBTB1, RCN1, RFK, RFXAP, RGPD1, RGS5, RHOB, RHOBTB1, RHOBTB2, RHOBTB3, RHOT1, RHOU, RHOV, RIIAD1, RIMKLB, RIMS4, RINL, RMDN1, RNASE4, RNASEL, RNF125, RNF128, RNF13, RNF150, RNF152,
RNF170, RNF217, RNPC3, ROPN1B, RPE, RPL22, RPL22L1, RPSA2, RUFY2, RUNDC3B, RWDD2A, SAMD12, SBF2, SC5D, SCAI, SCD, SCGB2A1, SDCCAG8, SEC22C, SEC31B, SELENBP1, SEMA3G, SEPSECS, SEPTIN2, SERHL2,
SERPINB6, SGSM1, SH2D1B, SH3BGRL, SH3BGRL2, SH3BP4, SH3BP5, SH3GLB1, SH3YL1, SKAP2, SKIC3, SLC12A8, SLC16A4, SLC1A2, SLC22A17, SLC25A27, SLC25A36, SLC25A43, SLC2A13, SLC30A1, SLC33A1, SLC35A3, SLC35B3, SLC38A1, SLC38A6,
SLC39A11, SLC41A2, SLC43A1, SLC46A3, SLC67A2, SLC7A11, SLC7A4, SLC9D1, SMAD2, SMAD5, SMIM10L2B, SMIM11, SMOC1, SMTNL1, SMYD3, SNED1, SNTB1, SNX2, SNX24, SNX4, SORBS2, SOS2, SPAG16, SPATA6, SPATS2L,
SPINK8, SPRED3, SPTLC2, SQLE, SRGAP2, SRGN, SRSF11, SSR1, ST3GAL6, ST6GAL1, STARD5, STEAP4, STX19, STX7, SUCLG1, SYCP2, SYT17, SYTL5, TACC2, TBC1D10C, TBC1D16, TBC1D4, TBC1D8B, TBC1D9, TBL1X,
TC2N, TCEA3, TDRD5, TENT5A, TES, TFF1, TFF3, TFPI, THOC2, THRA, TIGD7, TLCD2, TLCD4, TLR5, TM7SF2, TMC4, TMC5, TMCC3, TMED10, TMEM135, TMEM144, TMEM167B, TMEM170B, TMEM86A, TMEM8B,
TMOD2, TMTC1, TNFSF4, TNIK, TP53INP1, TPCN1, TRAK2, TRPM7, TSC22D1, TSEN15, TSLP, TSPAN5, TSPOAP1, TTBK2, TTC3, TTC39B, TTC39C, TTLL1, TUBA1A, TXNDC15, TXNRD3, UBE2W, UGDH, ULBP1, USP12,
USP25, USP40, UST, VEPH1, VPS13A, VPS13C, VPS54, VPS8, VWDE, WASHC4, WDR41, WDR64, WNT5A, YPEL5, ZBED6, ZBED8, ZBTB25, ZBTB38, ZBTB41, ZC3H11A, ZC3H6, ZDHHC9, ZFAND4, ZFP14, ZFP2,
ZFYVE9, ZHX3, ZIM3, ZKSCAN1, ZMYM2, ZMYND12, ZNF141, ZNF181, ZNF233, ZNF277, ZNF280D, ZNF320, ZNF354A, ZNF391, ZNF449, ZNF451, ZNF577, ZNF621, ZNF623, ZNF652, ZNF697, ZNF766, ZNF83, ZNF836, ZNF84,
ZNF846, ZNF852, ZNF862, ZNF91, ZSWIM6

Down-regulated or lower (1090):
TSFM SRF TEF MRPL40 ERP27 WDR33 CAPN1 MYOF GNB1L MRPL53 PDXP DPP3 STRA6 ANKRD39 SYT12 GSTZ1 CPXM1 ABCD1 MAPKAPK3 TRAPPC2L CLPB PDLIM7 GJA5 MIDN FLII
CHMP1A MED27 HR CES1 MRPS2 TCOF1 DDX5 CCNE1 DNAJC9 PIAS4 S100A5 EIF5A2 ATP6V0D2 FBXW5 FHOD1 KMT2B MRC2 SZRD1 GTF3C2 PHLDA1 RARG IL27RA THOC6 MRPL4 OLFM4
PKM H2AX KRT16 CDK5RAP1 RANBP3 RIPOR2 AFAP1L2 LRWD1 SPOCK2 CDC42SE1 MCOLN1 MAPRE1 DPYD ZNF628 IRF2BP1 STIP1 FYB1 ZSWIM4 KLHL18 ETV4 TARBP2 NAA60 H1-10 LYRM2 CCDC150
WNT3 AP5S1 COL5A2 APRT EPHB3 MCAT IRAK1 LRRC55 KATNB1 HSPBP1 TANK NIF3L1 SAE1 WNT7B RPH3A KIF26B CCT8 NGFR KLK10 ZDHHC5 MDGA1 KDM8 ABCF2-H2BK1 SUSD3 S100A3
MAP7D1 RBM14-RBM4 ATP6V1B2 EWSR1 DUSP7 PIMREG ZNF837 NAGPA PRPF4 TNFRSF12A HSPB1 LRPAP1 FOXQ1 EPHA2 CRYBG2 FOSL1 NGDN TNNC1 IFIT3 BCAR1 VCP PRRX2 SCAP MED24 FIBP
DEPP1 C1orf159 H2AC7 PLEK2 ZNF778 IFRD2 SPRR1B USF1 LFNG SOX18 KRT15 LIPK COA4 ARAP3 DTYMK URGCP APOO CCDC106 SAA2 CAMK2G VPS72 PXDN PEF1 CRYBA2 HSD17B10
RANGAP1 RCCD1 CRISPLD2 DGKZ PDHB MAP1S UNK HMGA1 IRS1 RRS1 HOXC13 MRPS35 TEAD4 TLNRD1 OASL PYCARD SCAND1 MRPL51 PSMB2 POLR2E SREBF1 ARMC5 PPP1R14B FOXR1 RCC2
TIGD3 SLX9 NUP160 AP1B1 VCL SLC39A3 SMG5 ACTN1 DDX39A TNRC18 BAIAP2 TMEM250 OGFOD3 TMEM51 GGT5 BIRC3 NRDE2 TIMM50 APEX2 USP5 AAMP PUF60 LMNA EGR1 PCDH10
RBM3 RBM38 ARHGAP27 GBGT1 CCND3 HNRNPAB NAB2 SPRY4 EDAR SH3TC1 RNF44 CHTOP TOE1 SPRED1 LARS2 KRT9 CRIM1 DOK7 MUC5B PSMC5 PHB1 MADD MIEN1 ESRP2 ITGB2
KRTAP3-1 UBL4A KLHL29 HARS1 TBCC RAB35 GFER LRRC4 RAVER1 PPP4C FRMD8 CXCL16 NACC1 FZD2 PSMD3 CWF19L1 ACTN4 GALNT2 AARS2 CRTC1 PRDM15 LY6D ALYREF PIM2 B3GNT3
UBASH3B ADRB2 ARHGAP23 MUTYH TNS3 AEN TJAP1 CDKN2D SMG9 CCDC85B STYXL2 SNRPG PSME2 EXOSC3 SLC20A1 AHCY PGM2 ITGAM GEMIN4 PWP2 PCCB DKC1 PHRF1 PPP4R1 EIF2B3
RCC1 SLC16A1 NRROS TNIP1 ALG8 TMED1 RTEL1 REEP4 MED22 WDR77 GID8 TMEM80 KLK5 TCHH CTXN1 MYO1E MPRIP IKBKE MON1A PNMA1 VDR SLC25A25 VAC14 NHEJ1 PEPD
STUB1 SARS2 TNS2 PPP2R1A PLP2 LY6E CAMK4 PRMT2IP TP53 PPP1R37 KYNU CIC IER5L DNAJA1 COQ8A PSMB6 RAPGEF3 TLX3 GRK5 PVR POLR2F RNF25 LIMK1 ATXN10 GMEB2
PRAG1 SMPD3 SHC3 LRG1 SLCO3A1 BCCIP RPUSD3 ID3 NME1 VDAC1 TFCP2L1 KRT14 MYEOV REPIN1 PRPF31 TSPAN3 SEPTIN9 SMPD2 RABL6 SHROOM1 CD109 TOMM22 PML XCR1 KAT5
SLC25A11 GRK6 TTC31 UBE2S TFPT RANGRF PLCB3 TLE3 NUP188 BSG RPP21 WRAP53 NOC2L PTK7 PLEKHA6 CTSB HDAC1 TMPRSS4 POLDIP3 RHBDF2 TUFM LDHB KRT18 CLPTM1 ITGB5
MRPL14 SLC25A10 CCDC157 LAD1 DDRGK1 FIZ1 NDUFB8 GPKOW EHD1 S100A2 HRNR ZC3H3 GPR162 SLC12A2 CNN2 TRAF3 EVA1A FAM234A ETV1 HIGD2A TTLL4 GAPDH ACP7 BORCS8 TMEM79
DOLPP1 LIMK2 C12orf43 PNPLA6 THOP1 SEMA6B PDGFB MFGE8 IGSF23 RRP1B NIBAN2 ADCK1 CCT7 CNTNAP1 SLC45A3 NDUFA11 INTS5 IL22RA2 EIF2B5 BMP1 CCDC9B RTL6 B9D2 JPH2 PLAAT4
MRPL9 OSBP2 ST14 AAR2 RBM42 CLCF1 NME1-NME2 AURKA FLNA MSRB1 CEP131 PRKD2 FZR1 PGAP6 IP6K1 ZNF668 KIRREL1 FOXC1 CX3CL1 PINK1 KRT8 MCRS1 EIF4A1 PPP5C VPS25
GIPC1 NLRP2 PM20D2 LAS1L NOP16 THAP4 NDUFS5 ADGRL1 NUBP2 PPP1R12C GALP MRM3 NDUFS2 CAMK2N1 CPNE1 YBX3 TKT ILF3 PRSS27 COL13A1 TRIB2 TTLL12 CYFIP1 HIRA GPX1
TMEM63A TINCR BRMS1L PARP14 POTEF VPS37B IVD SH3BP1 AKIRIN2 CHST11 UQCRC1 ADGRE2 MRPL16 UQCR11 ETV5 PTDSS1 SLC1A3 SEC14L2 UTP15 NLRP2B RAP1GAP2 RNPS1 TMEM201 EFTUD2 RUVBL2
NRF1 EFHD2 PSMB3 TEN1 AMBRA1 TELO2 NUDT14 SPHK1 BUD23 SLC6A4 SURF6 NUDCD1 ZNF784 GRB7 CCDC120 GLB1L2 DNAJC11 PSMC3IP ELL STRN4 MOGAT2 CD2BP2 SACK1D ADARB1 KDF1
MRPL41 SERPINB8 SLC7A8 SURF2 BRF1 MRPS18B EIF5AL1 CASKIN2 CENPM COL9A2 XPO5 ANKRD35 GTF2H4 RPS6KA4 KRT6A MT1X INF2 LANCL2 OSGEP JADE2 TMEM156 SPNS3 SPHK2 TRAIP CCDC137
RTKN PHB2 CCT4 ACSL5 HNRNPM SNX8 CNPY3 DHX15 ACTG2 PHLDA2 HDGFL2 SDHA DRG2 HIP1R ENG PMF1-BGLAP MTSS2 MAG GPS1 KMO DUSP6 ACTG1 CORO1B CSKMT POLE4
WIZ MAP3K14 ITGA3 DAZAP1 KIAA0040 CORO1A CRPPA CYBA PDAP1 RAP2B STK10 ACD HPS6 MTG2 TAX1BP3 TK1 ZNF574 MED11 TTF1 CTSD NDUFS6 VPS16 OTUB1 AK1 RNASE12
PLEKHM2 BCL2L1 NIP7 SRPX2 VARS2 SCG5 KRT6B KEAP1 NOL12 STRIP1 C1orf35 TGFBRAP1 VSIR ETF1 APOL1 PLS3 KLK8 ARHGDIA EMP1 LRCH4 DKK1 KCNN4 SERPINH1 PIGO SNRPA1
CLTB H4C15 MRTO4 SH3TC2 ZNF653 DCAF15 POLR2J WDR4 TBCB ELF4 MTCL1 NTMT1 ID1 ACOT11 RFX1 ADISSP EXOSC4 S100A13 ANAPC15 LYPLA2 DOLK DUS3L EVPL IKBKG PRMT7
PRR5L SOX15 ARFGAP2 ADORA1 FUT8 SOCS1 NELFA FBXL18 CAMSAP1 TIAM1 EZR FZD5 AFG3L2 SHB RPS6KA1 RFT1 ACTL6A EFNB1 CCT3 PAQR7 TRIP13 MRFAP1 PARP10 PTRHD1 BOP1
C15orf62 SF3A2 ARL2 RPP40 MT2A ADGRF4 PSMB7 GLYCTK SMURF1 MRPS18A RBM8A COMT DMWD JAG1 UBTD1 CENPV RNASEH2A TRNAU1AP JRK RELB SLC19A1 ACKR2 SAPCD2 CASZ1 SAC3D1
MRPL57 PADI3 EPN1 TPRN TEAD3 CRY1 PEMT MMRN2 POLR1A EHMT1 TNPO2 CAPN2 TIMM13 NCOR2 POP7 GADD45GIP1 ABCF2 TNFAIP2 BICRA ZNF414 CCT6A CHMP6 CHLSN FJX1 ANXA1
ELFN2 NDUFB7 BRD9 NEURL1 H3-3B IDH3B DAGLB WDR62 CEMIP KLK9 ACOX2 NPLOC4 HS6ST2 PRMT1 NRL MOCS3 ARHGAP25 C3 GCDH OXTR DNAJB1 RUNX2 WNT6 KRT5 ATXN7L2
NAA38 DYSF SENP3 GPATCH3 REEP2 RIPK4 MAP2K7 TOMM40 FPGS FDXR SERPINE2 MDFI KRT79 HYAL2 ABCC3 SLC27A4 MTA2 MRPL12 CEP170B CCAR2 POLR3H GRIN2D ATP5MF-PTCD1 PIGW HSPE1
ZNF696 APEH SLITRK6 GET3 SLC35F2 CSF1R HOXC11 KCNAB2 DMAP1 ANK1 LSR SP6 GBE1 ST6GALNAC5 SORBS1 WT1 EEFSEC TMEM185B MRPS7 CHSY1 REXO2 ALPP DCAF4L1 RCC1L TEX264
OSGIN1 RABEP2 ASXL1 FLG PADI2 SMIM7 RPS2 FEN1 ATG2A SLIRP SMAD6 WRNIP1 ZFP36L2 TRIM47 PPCDC TUBB6 DHX34 GTPBP6 ZNFX1 AKR1B1 C11orf86 CCND1 MRPL30 CSK PSMD2
REXO1 MEPCE CFAP119 RAB7B CCDC71 ANKRD44 H2AC12 WLS H2AJ APCDD1 EDC4 PROC CAV1 RPAP1 INTS1 NUP93 TEDC2 DDX54 ENC1 KLK6 NOSIP DOHH PTBP1 CDT1 ZFP36
LAMA4 PRNP MED16 ARMC6 AKT1 MAP3K6 RNASE7 SACK1H GPR137 DDX23 IRF1 VASN MFN2 STRIP2 NSUN5 DHX9 SUSD2 SEC14L3 SHKBP1 SERPINB7 PRKAR1B PLIN3 PDZD2 KRT75 PDCD2L
ARRDC1 RANBP1 PLSCR1 PCNT DNM2 S100A7A KLC3 TMPRSS11E ZPLD1 ASRGL1 PTPRA S100A9 SBNO2 SRSF7 INAVA PPP6R1 WNT10A C21orf58 SLC25A15 TLE1 MST1R TINAGL1 LRIG1 MICB PLPP2
PROSER3 ABTB2 ACTR3 TAF8 SYNGR2 TLN1 SLC4A2 NME2 RHOD MRPL11 IFITM3 ITGB4 SDC1 RIC8A ZC3H12A BUB3 GRWD1 PTGES2 CAPZB ADRM1 VIPR1 TBC1D2 CNPPD1 H2BC9 DGCR2
HDHD5 C6orf136 SH3GL1 FBLN1 CDC42BPG KCNS1 RNF19B OLFML3 H2BC4 PLXNA2 TRIM28 PLXNB2 MRPS26 MAP2K2 CDCA5 MRPS34 DIAPH1 GJB5 ELAC2 LBP XXYLT1 PPP1R8 MYO18A BICC1 KRT23
SLC29A1 RXFP1 HSP90AB1 RUVBL1 MARK2 MRPL20 SRSF2 TSR2 MPDU1 FTSJ3 DDR1 DHX30 ABCC10 VWA1 ANKRD54 PPME1 GRAMD2A DHX33 COPS3 ACAA2 MED25 AP2A1 NLRX1 SDSL PKP3
S100A6 GJB3 LMNB2 DDTL SCN1B NACC2 ABCG4 TXNRD2 PIP5K1C SLTM LETM1 KHDRBS1 SRRT COTL1 SMAD3 SPPL2A CEL DNPH1 BCAP31 CIAPIN1 KIF22 NDUFS7 DHX8 UQCC3 BCL2L12
SMPD4 STAT3 S100A7 WDR18 TRIM8 NOTCH1 RHOG RAB43 CMTM7 CEP72 RRP36 LRFN4 HDAC4 MYH9 CCDC86 SGK1 MBLAC1 AOPEP MAP3K11 ACOT7 DHRS7B PABPC4 UPF1 AVEN ZNF76
AIFM2 ZNF469 AURKAIP1 NOL11 RPUSD1 ARID5A XRN2 HOMER3 WDR1 NDUFA2 LY6L TGFB2 IFT140 MINDY4 PSMC3 FHL2 NKX1-2 PPP1CA SEH1L TRPM2 ARL6IP4 RNF220 ADAT3 CASP7 ALDH16A1
EIF3I XRCC6 KIF2C RNPEP POLR1G FASTKD4 CLUH S100A14 SYT6 VASP IVL ACTR1A NAIF1 USP11 PIGQ ACP3 TIMM10 KCNC4 POLD1 CHCHD5 EPS8L1 NANOS1 ADI1 ORC6 U2AF2
EXOSC5 MMP7 MCM3AP MCL1 ALDH1A3 SLC25A13 NOL9 FDX2 CENPN SHLD1 DHX37 CHST3 SMARCB1 PER3 RAN

Study: GSE135514
